# SF3B6

Organism: Homo sapiens
Source: CM4AI KOLF21J CRISPRi Gene Perturbation Atlas, Harmonizome

Up-regulated genes (269):
AANAT, ABCA13, ACKR5, ACOT6, ACSL1, ADGRE5, ADRA1A, AEBP1, AGBL4, AIPL1, ALOX12, ANPEP, APOB, APOBEC2, ARG1, ARMC12, ASNS, B4GALNT4, BOD1, BRAF, BTN3A2, C1QTNF12, C8orf89, C9orf153, CALCB,
CALHM1, CAP1, CBLN1, CCDC175, CCDC198, CCDC27, CCER2, CD248, CD70, CD80, CDHR4, CFAP47, CFAP74, CHADL, CHD1, CHRFAM7A, CIROZ, CLCF1, CLCNKB, CLEC20A, COL18A1, CORO2B, CSF1, CYP19A1, CYP2A6,
DACT3, DEPP1, DIO1, DNAAF2, DNAH10, DNAI2, DPRX, DSCAM, DUSP2, EFCAB3, EFCAB5, ELANE, ENKUR, EPHA10, EPO, EPPIN, ERBB2, ERFE, ERFL, F5, FAIM2, FAM3D, FBXO5, FCRLB, FGD3,
FGF23, FHL2, FLT4, FOXP2, FXYD2, FXYD3, GABRB2, GALNT5, GCKR, GDPGP1, GLB1L2, GLYAT, GNRH1, GOLGA8R, GP1BB, GP5, GPER1, GPR20, GSTM2, GYPE, H1-1, H4C1, HDAC4, HDGFL2, HES3,
HHATL, HK3, HMGB4, HS3ST3A1, HSD17B13, HSPB9, HTR1E, IDH2, IFIT1, IFITM1, IGFBP2, IL17D, IL4I1, INSL6, INTS13, ISLR, ISM2, KCNIP3, KCNJ11, KIF11, KLK4, LCN2, LDHA, LHX1, LIMD1,
LIME1, LRRC38, LRRC39, LSMEM2, LY6K, LYG2, LYNX1, MAP1LC3C, MAP3K19, MBLAC1, MDM2, MFAP5, MGARP, MPZL2, MUC17, MYT1L, NCOA7, NFAM1, NFIL3, NKX3-1, NMB, NPIPB7, NR1D1, NR4A2, NSUN5,
NTRK2, NTSR1, NXPE4, NYAP1, ODAPH, OR4D1, OR52E4, OR52N4, ORMDL3, OSBPL7, P2RY8, PAFAH1B1, PAM16, PCDHA5, PDE6C, PDE7B, PDZD9, PDZRN4, PF4V1, PFN4, PGAM4, PHACTR3, PHYHIP, PIK3C2G, PKMYT1,
PKP3, PLCZ1, PLD6, PLGLB1, PLK1, PPP2CB, PROM1, PRPS1, PSD2, PTCH2, R3HDML, RAB27B, RBM26, RBP2, RHOB, RIBC1, RLN1, RO60, RRAS2, RTL5, S100G, SAA1, SAMD10, SCN3B, SCUBE1,
SEC14L6, SERF1B, SERPINE3, SH2D4B, SHBG, SHE, SHISAL2A, SHOX, SIRPB2, SLC15A5, SLC23A1, SLC23A2, SLC28A2, SLC2A1, SLC5A2, SLC60A1, SLC6A18, SLC6A20, SOCS3, SPDYC, SPINK13, SPINK7, SPIRE1, SPMAP1, SPN,
SPRR2F, STAB2, STX12, SULT6B1, SYNPO, SZT2, TADA1, TAFA3, TAL2, TBP, TCAF1, TICAM1, TIMD4, TLK2, TMC2, TMEM121, TMEM132D, TMEM139, TMEM190, TMEM208, TNFSF10, TOB2, TRH, TRIM7, TRPM1,
TSHZ1, UBE2S, UHRF1, VILL, VMO1, WDR20, WDR64, WNK4, WNT5A, ZBTB42, ZC3H11A, ZC3H12D, ZGPAT, ZMYND10, ZNF101, ZNF311, ZNF592, ZPBP, ZSCAN2
